Liraglutide Dapagliflozin Multi-Hit Preserved GSE153923 1
Mus musculus, Enrichr library RNAseq Automatic GEO Signatures Mouse

Study: GSE153923
Set type: genes differentially expressed between conditions of a GEO RNA-seq study

Up-regulated or higher (249):
2310057M21Rik, 6430548M08Rik, Abca8b, Abca9, Ace, Ackr2, Ackr4, Acta1, Actn1, Adamts2, Adamts5, Adamtsl2, Adarb1, Adcy7, Ahnak2, Akt3, Aldh18a1, Aldh1a1, Angptl4, Ankrd1, Ankrd23, Ankrd28, Anxa1, Anxa4, Aopep,
Aox1, Arhgap31, Arhgef12, Arhgef40, Atp10a, Atp13a3, Atp6v0a4, Atp6v1h, Atp8b1, Azin1, Bgn, Bmpr1a, Calcrl, Cald1, Camsap2, Ccn2, Ccn5, Ccser2, Cd248, Cd44, Cdh22, Cenpe, Chd1, Chpf, Cidea,
Cilp, Clic5, Cmip, Col12a1, Col15a1, Col16a1, Col1a1, Col1a2, Col3a1, Col4a1, Col4a2, Col4a3, Col5a1, Col5a2, Col6a1, Col6a2, Col6a3, Col8a1, Colec12, Comp, Comt, Creb3l2, Crlf1, Cystm1, Dbn1,
Dchs2, Ddah1, Dhx32, Dio2, Dpysl3, Dusp3, Dync1li1, Dync1li2, Eln, Emilin1, Emp1, Enah, Endod1, Enpp1, Nbl1, Ereg, Etv4, F2rl1, Fam168a, Fat1, Fbln2, Fbn1, Fhl1, Flnc, Fn1,
Frzb, Fstl1, Fstl3, Fxyd5, Gab2, Gas2l3, Gask1b, Gdf6, Gm2666, Gnao1, Grhl1, Grk5, Haus8, Hectd2, Heg1, Hip1, Cpd, Hr, Ifngr1, Igfbp7, Inpp5j, Iqgap3, Itga9, Itgav, Itgb5,
Itgbl1, Kdelr3, Kif5b, Lama2, Lamc1, Lhfpl2, Lmcd1, Lox, Loxl1, Loxl2, Loxl3, Lpar1, Lrp11, Lrp8, Ltbp2, Lum, Map1b, Map4, Masp1, Mast4, Meox1, Mfap4, Mfap5, Mfge8, Mgat5b,
Mgp, Mllt11, Mmp2, Mrc2, Msn, Mtcl2, Mthfd2, Mtpn, Mtus1, Mxra7, Myh10, Myo9b, Myof, Naalad2, Nid1, Nkd2, Nlrc3, Nostrin, Npr3, Nrap, Nudt18, Otulin, P3h2, Pakap, Pam16l,
Papln, Pcolce, Pde7b, Pdgfra, Pfkp, Pik3r3, Pla2g4a, Plat, Plpp1, Pmepa1, Postn, Pou3f1, Ppfibp1, Ppm1e, Prg4, Pkd2, Prnp, Pmp22, Qsox1, Rab31, Rcn3, Resf1, Rhoc, Rhou, Rmp64,
Rnf115, Ro60, Rtn4, Samd4, Scml4, Sdc2, Sema3d, Serpinb1c, Serpinb6b, Serpine2, Serpinf1, Shisa3, Slc1a4, Slc22a4, Slc23a2, Slc30a4, Smc4, Sorbs2, Sparc, Spcs3, Sqstm1, Srpx2, Srxn1, Ssc5d, Star,
Sulf1, Sumf1, Svep1, Syk, Synpo2l, Tbx15, Tgfb2, Tgfb3, Thbs4, Timp1, Tlr4, Tnc, Tpbg, Tril, Trim16, Tspan9, Ttll7, Uck2, Usp40, Vcan, Vgll3, Wdr47, Xirp2, Zbtb7c

Down-regulated or lower (250):
A430005L14Rik, A530016L24Rik, Abca12, Abca4, Abcb8, Abcc8, Abhd18, Abhd8, Acadsb, Acy3, Adamts7, Adcy6, Adhfe1, Adi1, Akt1, Akt2, Aldh1l1, Aldh2, Aldh4a1, Aldh5a1, Aldh6a1, Aldob, Alox5, Amy1, Anks1,
Ano10, Antxr2, Appl2, Aqp4, Arhgef19, Art4, Asb14, Atp5if1, Atp5po, Bckdhb, Bcl2l11, Btbd2, Ca14, Cabcoco1, Cacna1s, Cadm4, Camk2a, Cbx7, Ccl11, Celsr2, Cep128, Ces1d, Clcn1, Clec3b, Cmbl,
Cmss1, Coq10a, Cpeb3, Crhr2, Dennd1a, Dglucy, Dhrs11, Dhrs7c, Dis3l, Dnaaf3, Gpt, Dsg2, Echs1, Eepd1, Efemp1, Efnb3, Egflam, Emilin2, Eno3, Epha4, Etfa, Fam131a, Fam174b, Fasn, Fgf13,
Fhod3, Fitm1, Fkbp4, Flcn, Flvcr2, Fn3k, Gal3st2c, Gal3st3, Gcdh, Ggnbp1, Gja1, Gm20458, Gmpr, Gp9, Gpsm1, Gramd4, Grb14, Gstk1, Gstp1, Gstt1, Hars2, Hdac11, Hopx, Hrc, Hsd17b10,
Hsd17b8, Hsdl1, Idh3b, Ifitm1, Ift81, Iftap, Igfals, Il10rb, Il15, Il15ra, Inpp5e, Irx3, Isyna1, Itga2b, Kcnh2, Kcnj3, Kcnn2, Kcnq1, Kcnv2, Klf15, Klhl30, Kyat1, L2hgdh, Lamb3, Laptm4b,
Ldhb, Ldhd, Lgr6, Lingo3, Lrrc4b, Lsmem1, Macrod1, Maob, Map3k5, Mccc1, Mccc2, Meis1, Mgl2, Mlf1, Mmp15, Mmp9, Mov10l1, Mpped2, Mpv17, Mrpl39, Mrps15, Msrb2, Mylk3, Mylk4, Naa10,
Nav2, Nrbp2, Nrgn, Nt5dc2, Opn4, Osbpl1a, Pcca, Pcyt2, Pde1c, Pde4a, Pdf, Pdk2, Penk, Pfkfb1, Phpt1, Pick1, Pim3, Pirt, Pkd2l2, Pla2g5, Plk5, Pln, Plxnb1, Pnck, Ppbp,
Ppl, Ppm1k, Ppp1r26, Prkag1, Prxl2a, Psme1, Ptpru, Pttg1, Rab17, Rap1gap, Rapsn, Rasd2, Rbfa, Rbfox1, Rbm24, Rbpms2, Rdm1, Reep1, Rhot2, Ripor2, Rita1, Rnf207, Rpl3l, Rtn2, Scgb1c1,
Scmh1, Scn10a, Sdha, Sec31b, Selenbp1, Sema5b, Sh3kbp1, Shld1, Slc16a7, Slc25a38, Slc2a4, Slc36a2, Slc41a1, Slc5a6, Slc6a17, Slc7a4, Smarcd1, Smtn, Sord, Stk39, Stum, Suclg2, Syt7, Tcea3, Tecr,
Tfpi, Tmc7, Tmem47, Tmem63b, Tmem94, Tmod4, Tmt1a, Tnfaip8, Tnni3, Treml2, Trpm4, Tspan33, Ttll1, Tubb1, Ube2e3, Unc45b, Ung, Uqcrc1, Wnk2, Wnk4, Ybx2, Yipf7, Zfp428, Zfp629, Zfyve21
